Organism: Homo sapiens
Source: Enrichr library LINCS L1000 Chem Pert
Set type: genes differentially expressed after treatment with a drug or compound
Resource: https://clue.io/

Up-regulated or higher (48):
ABCA1, AKIRIN2-AS1, AKR1A1, AMDHD2, ARHGAP35, ATOX1, BNC2, C11orf71, C6orf62, CLCNKB, CLEC1B, DICER1, DNASE1L1, DTNA, ELOVL6, EN1, ERG, FOXC2, HADHA, HAVCR1, HNF4G, HSP90B1, IFNGR1, JPT2, KDM4C,
KLHL21, LAMB4, LAMP2, LOC440792, LONP2, MAP7D1, MCTP1, OPRM1, PLEKHH3, PRCP, PRDX6, PTK2B, PYGL, RREB1, SLC26A1, STK39, STX1A, TBPL1, TLR5, TMT1A, UBQLN2, ZNF407, ZNF586

Down-regulated or lower (34):
DCP1A, ASGR2, NUBP2, EHD1, GAA, PDE4DIP, REEP4, CREBBP, ATXN7L1, DYNLL1, BLOC1S1, STK10, ESPL1, RASGRF1, CCDC33, RPP38, FUBP1, TCF12, FCGBP, NPEPL1, BRCA2, BLNK, NGRN, COPA, HESX1,
INF2, DSP, RREB1, APOC4, ING1, CCDC40, CYP2A7, TJP1, ABLIM1

Gene list: CPC006 HEC108 6H-menadione-10.0
